Set: A549 RESVERATROL 10NM 72H
Species: Homo sapiens
Database: Enrichr library Sciplex Drug Perturbation Signatures 2025
Set type: genes differentially expressed after treatment with a drug or compound
Resource: https://jaspar.elixir.no/

Up-regulated or higher (499):
AAK1 ABCC3 ABHD18 ABI1 ACBD3 ACYP2 ADAM9 AGAP1 AGR2 AGTPBP1 AGTR1 AHCYL2 AHI1 AK1 AKAP12 ALCAM ANK3 ANKRD27 APP ARF4 ARHGAP26 ARHGAP32 ARHGAP42 ARHGEF28 ARHGEF3
ARID1B ASPHD1 ATP1B3 ATP6V0A1 ATRN ATRX ATXN2 ATXN3 AUTS2 AVPI1 AXL AZIN1 B4GALT1 BAIAP2L1 BCAS1 BCAS3 BCL2L1 BIRC6 BMERB1 BMP6 BMPR1B BNIP3L BTF3L4 C1D CA12
CACNA1D CACNA2D1 CAMK2D CASP9 CATSPERB CCNT2 CD55 CDC14A CDC42EP4 CDC42SE2 CDC73 CDR2 CEACAM1 CEMIP2 CHGB CLASP2 CLDN2 CLINT1 CMTM4 CNKSR2 CNNM2 CNTN1 CNTNAP3 CNTNAP3B COL4A4
COL4A5 COP1 CP CPLANE1 CREB3L2 CREBBP CREBRF CSNK1A1 CSTPP1 CTSL CTTNBP2NL CUL5 CYP24A1 CYSTM1 DCAKD DCDC1 DCTN4 DDHD1 DDIT3 DENND1A DENND4A DENR DERA DHX36 DNAAF9
DNHD1 DNMT3A DOCK5 DOCK9 DPY19L1 DSTN DUSP5 DYNC1LI2 DYNC2I1 DYNLRB1 ECD ECE1 EEF1B2 EFR3A EGLN1 EGR1 EHBP1 EIF2AK3 EIF3H ELF3 ELOF1 EML1 EML4 ENSA EPB41
EPS8 ERBB3 ERC2 ERCC3 ERN1 ESYT2 ETF1 EXOC6B EXT1 EZR FAM107B FAM168B FAM177A1 FAM193A FAM222B FBXL2 FBXL20 FBXO11 FBXO16 FBXW7 FCGBP FGA FGG FILIP1 FN1
FNDC3B FOSB FOSL1 FOXP1 FSTL4 FYCO1 GABARAPL1 GALNT11 GALNT15 GCC2 GCNT2 GFPT1 GLG1 GLS2 GNAI1 GNAQ GNAS GOLGA2 GOLGA3 GOLPH3 GPCPD1 GPRC5A GRAMD1A GSK3B GTF2IRD1
GULP1 HDAC4 HDAC9 HDGFL3 HERC2 HGSNAT HIF1A HIP1 HNRNPF HOMER2 HOOK3 IBTK IGFBP3 IGSF1 IL18 INVS IP6K2 IRS2 ITFG1 ITGA3 ITGB1 ITGB4 ITSN2 KDM5B KIAA0232
KIF1B KIFC3 KLF3 KLF6 KLHL5 KMT5B KYNU LGSN LIMS1 LITAF LMBR1 LOC102724023 LONRF2 LPGAT1 LRMDA LRRFIP1 LTBR MACROD2 MAGI2 MANBA MAP3K5 MAP4 MAP4K3 MAPK6 MAPK8
MARCHF7 MARCKS MCU MED29 METTL16 MGLL MICAL3 MICU1 MINDY2 MKLN1 MLLT10 MLLT3 MLPH MON2 MORF4L2 MRC2 MRPL13 MTA3 MTHFD1L MUC5AC MUC5B MYADM MYH9 MYO1D MYO1E
MYO5C MYO9A N4BP2 NBAS NBEA NBEAL1 NBR1 NCEH1 NCOA2 NCOA3 NCOA7 NECTIN2 NEDD4 NEDD9 NFAT5 NGLY1 NKTR NLK NOL10 NOP53 NR1D2 NR4A1 NR4A2 NR4A3 NRAS
NRG1 NRP1 NSRP1 NT5C2 NT5C3A NTN4 NTRK3 NUBPL NUFIP2 OGA OGT OPHN1 OS9 OSGIN2 PAIP2 PAPPA PAPSS2 PAQR5 PARD3 PAWR PCBP2 PCCA PCDH9 PCED1B PCMTD1
PCNX2 PCSK5 PDE4B PDE7A PDE8A PDIA3 PDLIM5 PER2 PFDN1 PHC3 PHF21A PHLDB2 PI4KA PIAS2 PIBF1 PICALM PIP5K1A PITPNA PLAUR PLCB1 PLCB4 PLCH1 PLD3 PLEKHH2 PLPP3
POLR2A PON2 PPP1R13B PPP1R21 PPP3CA PPP4R3A PPP6C PPP6R2 PRKCA PRKCSH PRMT3 PROS1 PRPF8 PSD3 PSEN1 PTER PTPRM PUDP PURA RAB1A RAB2A RAB5A RAB6A RANBP17 RAP1B
RARRES1 RBMS2 RBPMS RC3H1 RERE RFK RHEB RHOBTB1 RHPN2 RND1 RNF19A RPL13A RPL15 RPL38 RPRD2 RPS11 RPS16 RPS17 RPS18 RPS19 RPS29 RPS6KA3 RPS6KA5 RPS6KB1 RREB1
RSBN1L RSPRY1 S100PBP SAP130 SCN8A SEC24D SEC31A SEC63 SENP5 SEPTIN10 SERPINA2 SETBP1 SFMBT2 SGCE SH3D19 SH3PXD2A SHANK2 SHLD1 SHLD2 SIL1 SLC11A2 SLC12A2 SLC16A3 SLC22A3 SLC23A1
SLC25A21 SLC2A3 SLC30A5 SLC38A1 SLC38A2 SLC39A9 SLC41A2 SLC7A11 SMAD2 SMIM14 SMOC1 SMURF2 SND1 SNRNP70 SNX25 SNX9 SOX4 SPATA6L SPPL3 ST3GAL3 ST3GAL4 ST6GAL2 ST8SIA4 STK24 STOM
STRN3 STT3B STXBP5 SVIL SYAP1 SYT1 TACC1 TACC2 TANK TAX1BP1 TBC1D23 TBC1D8 TBCK TBL1X TCF12 TENT2 TFG TFPI TGFBR2 THSD4 THSD7A TIPARP TJP1 TLE1 TLK2
TM4SF20 TMEM156 TMEM263 TMOD3 TNFRSF10B TNFRSF1A TNFRSF21 TNKS TNRC18 TP63 TPM1 TPM4 TRAPPC8 TRIO TRPC1 TSG101 TTC28 TTC39C TUBD1 TULP4 TUT4 UACA UBE2H UBE2L3 UBE3C
UNC13A UNC13B UNK USP32 USP53 VASP VCL VPS53 VPS54 VSIG2 VTI1A WDR12 WIPI2 WSB1 WWP1 XRN1 YAP1 YWHAZ ZBTB20 ZCCHC7 ZFHX3 ZNF207 ZNF609 ZSWIM5

Down-regulated or lower (500):
EFTUD2, DIP2B, PRRC2C, FAT1, CPLX2, AARS1, PCYOX1, MIS18BP1, NUCKS1, APLP2, CEACAM6, ANKRD17, EEA1, KIF4A, UBE2G1, KNTC1, TNPO3, DIAPH3, PIK3CB, KTN1, AKR1B1, SRP68, VDAC2, ZFAND3, QSER1,
SLC7A5, YWHAB, GAPDH, CREB1, CKAP4, ZZZ3, LDHA, TKT, GALNT2, SSH2, BLM, ASCC1, SERPINE1, KIF18B, VEZT, UBE2D2, SSR1, ABHD12, RPL28, IMMP2L, TM4SF1, NQO1, TBC1D22A, BORCS5, PEBP1,
XPO7, FADS2, KMT2C, DOCK8, MZT2A, PROC, MCM4, CLTC, KIF11, EPHX1, PTEN, GALNT1, IGF2BP3, AATF, DST, ALDH1A1, SCAF11, NOP56, ABCC2, PLCE1, PARG, GPX2, RHOA, POLA1, ADCY9,
PA2G4, TANGO6, GSR, EEFSEC, THRAP3, DHX9, CXXC1, FAM120AOS, LOC112694756, LRBA, MDN1, SCAI, LPP, MKI67, NPAS2, TOMM40, PIGN, UBE2R2, BCL9L, KRT81, NUP153, ST3GAL2, TUBB4B, TDP2, VPS72,
CBX3, RNF4, MGST1, EFNA5, ARHGAP11B, LARP4, SRSF4, KPNA3, TMPO, UBASH3B, EIF5B, ATP11B, APTX, SFTPA2, HIPK2, MUSK, ASPM, SLC3A2, GRB2, DSCAM, ABCC4, UGGT2, SMC4, H2AZ2, EREG,
EXO1, UTRN, SET, PTGES2, HDLBP, NSMCE2, EMP2, DDRGK1, DHDDS, DDX46, CCSER2, KDELR1, MAP4K4, EEF2, RPS14, BIRC5, CELSR1, LIN9, PARPBP, TUBA1B, LNX1, PHGDH, MACROH2A1, CASP8AP2, WWOX,
POTEF, PKM, AP2B1, ABTB3, MGA, RICTOR, KIF14, HNRNPUL1, COX4I1, KPNB1, FAF1, HSPD1, BNIP2, CENPF, KNOP1, MED13, SNRPB, NUSAP1, PRR11, ANLN, ATP2A2, CEP192, GPR39, RBM25, LARP1,
FTH1, CEBPZOS, ZBTB38, MROH1, CCT6A, ARHGAP35, FLNB, RABEP1, AKR1B10, ZMYND8, CLU, SQSTM1, IQGAP1, WDR62, HSPA5, STAT1, SMG1, LURAP1L, ANXA1, ITGB5, NVL, CCDC92, PFN1, HERC1, MPHOSPH9,
RANBP2, PTGR1, ASH1L, RAB3GAP2, CELF1, CSGALNACT1, CMIP, SCD, SKIC3, UBTF, SMU1, WNK1, B4GALT5, PTPN12, DBF4B, SGMS1, SLC9A2, PSMD2, SERPINB1, BASP1, PDCD11, RSL1D1, KHSRP, BAZ1B, GPRIN3,
ENO1, LPCAT3, ATP6V0D1, RNASE1, EIF5, XRCC5, FTL, ACTN4, LRP1B, FLNA, RSPO3, FANCI, CDKAL1, CALR, SMURF1, ITGAV, LARGE1, CEP89, UTY, ASPH, SEPTIN11, KRT18, CD63, MED13L, APBB2,
VCP, XPO1, ACTG1, CCT5, ANKFY1, NINL, PLP2, ATAD2, JAK1, CEP128, FBL, KIAA1328, PSMD8, COX5A, NSD2, POLR2L, CALD1, GRAMD1B, TIMCC, SUMF1, CCND1, PTBP3, TPR, KRT8, SNX17,
EIF4B, S100A6, AKR1C1, FIGN, HSP90AB1, RPLP1, DMXL2, SYNGR2, CDK13, TPM2, PHYKPL, CBX5, SMYD3, BRI3BP, CMSS1, STK32B, DIDO1, NARS1, PDGFD, PRC1, ATP5F1B, MTUS1, ZMYM4, NRCAM, TBL1XR1,
ZKSCAN1, PRDX1, CENPK, TMEM245, TRIM56, TNPO1, STIP1, ENOSF1, TPI1, TUBB, MYOF, CD44, TRIP12, KIAA0319L, ROCK2, NAA25, PDIA4, EBF1, MTCH2, GALNT10, ATP2B1, UBL4A, RPL32, MAVS, ZSWIM6,
TUFM, MKKS, PTBP2, HNRNPR, LARP4B, KATNBL1, CAND1, KYAT1, GLIS3, KANSL1, VRK1, ZNF586, PHB1, SEMA3C, RAB10, DCBLD2, HUWE1, IREB2, TMPRSS4, FOXK2, POLK, LIMCH1, PKP4, CCNI, CENPP,
ADAR, GPC6, CNNM1, CCDC138, SEPTIN6, CHD1, UGDH, SUCLG2, SETD2, PPFIA1, SMIM44, REPS1, EPB41L5, ATXN2L, RPL23A, TUBGCP5, COX8A, PSMD5, SLC19A1, FASN, TAOK3, PTPRG, EIF5AL1, PSMC4, RTN4,
PPP1R12A, CEP170, MYL6, GATAD2B, CANX, E2F3, BRD4, DDX17, DEAF1, LSM14A, SAMD8, MASTL, LSM12, BRCA1, SIPA1L3, POLR1A, CENPE, FTO, PPP1R9A, XRCC6, PRKDC, CGGBP1, PLD5, PCNA, PLEC,
DENND4C, TRPM7, PKN2, ECT2, TNS3, ANTXR1, CTNNA1, SPATA17, FNBP1, KARS1, ADGRG6, WWTR1, CUEDC1, KIF20B, ESF1, FANCA, AP1M2, MRPL12, PRG2, LSG1, SIK2, EIF6, RPL35, EIF4G1, CCDC88A,
MLEC, RAD21, RBL1, TMEM120B, CAVIN1, CHD7, PARK7, TEAD1, HECTD1, THADA, BAZ1A, RPSA, STAT2, BSG, MYO10, NUP93, CTSD, RSL24D1, RAD51B, LAPTM4B, TRPC4AP, UBC, PCDHB16, VWA8, SEPTIN9,
ALDH3A2, CYRIB, PDK4, SMG6, PTPN11, ALDH3A1, HSP90AA1, S100A4, ZC3H18, P3H4, RPS2, GLO1, TOP2A, SERBP1, SOAT1, EPB41L1, STXBP4, TBCD, RAD23A, UBA2, ZNF217, RNF213, IFT81, RPL4, PPM1B,
DNAJC5, HMMR, PTPRS, HJURP, SPIDR, EIF4G2, PDE4D, USP34, NME1, PPP1R12B, MELK, CKAP5, SKA2, CRYBG3, YAF2, DAG1, DHTKD1, MRTFA, GNPDA1, AKR1C2, IMMT, EPRS1, AKR1C3, OLA1, HADHA
